Organism: Homo sapiens
Source: Harmonizome dataset LINCS L1000 CMAP Signatures of Differentially Expressed Genes for Small Molecules
Set type: small molecule perturbation
Association: gene-small molecule associations by differential expression of gene following small molecule perturbation
Measurement: gene expression by L1000 assay

Increased expression (65):
- KHDRBS3 (KH RNA binding domain containing, signal transduction associated 3)
- 1060P11.3
- ME1 (malic enzyme 1)
- ALDH1A2 (aldehyde dehydrogenase 1 family member A2)
- SPRY4 (sprouty RTK signaling antagonist 4)
- PRKCI (protein kinase C iota)
- PTN (pleiotrophin)
- AZGP1 (alpha-2-glycoprotein 1, zinc-binding)
- EGR1 (early growth response 1)
- CEACAM1 (CEA cell adhesion molecule 1)
- PRDX2 (peroxiredoxin 2)
- ADIRF (adipogenesis regulatory factor)
- CLCA4 (chloride channel accessory 4)
- EGR3 (early growth response 3)
- CRISP3 (cysteine rich secretory protein 3)
- LPAR2 (lysophosphatidic acid receptor 2)
- RCAN2 (regulator of calcineurin 2)
- CCND2 (cyclin D2)
- SERPINE1 (serpin family E member 1)
- EIF5A (eukaryotic translation initiation factor 5A)
- IGFBP5 (insulin like growth factor binding protein 5)
- PLA2G2A (phospholipase A2 group IIA)
- CLIC5 (CLIC family member 5)
- ALDH1A3 (aldehyde dehydrogenase 1 family member A3)
- SCG5 (secretogranin V)
- RUBCNL (rubicon like autophagy enhancer)
- HSD17B2 (hydroxysteroid 17-beta dehydrogenase 2)
- ALOX5 (arachidonate 5-lipoxygenase)
- SSPN (sarcospan)
- EFEMP1 (EGF-like fibulin extracellular matrix protein 1)
- DPYSL3 (dihydropyrimidinase like 3)
- ST18 (ST18 C2H2C-type zinc finger transcription factor)
- PPARG (peroxisome proliferator activated receptor gamma)
- BHLHE41 (basic helix-loop-helix family member e41)
- OGFOD3 (2-oxoglutarate and iron dependent oxygenase domain containing 3)
- PTPRN2 (protein tyrosine phosphatase receptor type N2)
- EGR2 (early growth response 2)
- PTGS1 (prostaglandin-endoperoxide synthase 1)
- MAP7 (microtubule associated protein 7)
- NEBL (nebulette)
- EPHB2 (EPH receptor B2)
- ZNF91 (zinc finger protein 91)
- FOXF1 (forkhead box F1)
- RASGRP1 (RAS guanyl releasing protein 1)
- STK39 (serine/threonine kinase 39)
- LPL (lipoprotein lipase)
- NIBAN1 (niban apoptosis regulator 1)
- FOSB (FosB proto-oncogene, AP-1 transcription factor subunit)
- INSM1 (INSM transcriptional repressor 1)
- NR4A1 (nuclear receptor subfamily 4 group A member 1)
- PDLIM3 (PDZ and LIM domain 3)
- ASNS (asparagine synthetase (glutamine-hydrolyzing))
- MAFF (MAF bZIP transcription factor F)
- SERPINE2 (serpin family E member 2)
- CHAC1 (ChaC glutathione specific gamma-glutamylcyclotransferase 1)
- NR4A2 (nuclear receptor subfamily 4 group A member 2)
- NMU (neuromedin U)
- NEAT1 (nuclear paraspeckle assembly transcript 1)
- G0S2 (G0/G1 switch 2)
- ESRP1 (epithelial splicing regulatory protein 1)
- CPE (carboxypeptidase E)
- CHI3L1 (chitinase 3 like 1)
- MAOA (monoamine oxidase A)
- BHLHE40 (basic helix-loop-helix family member e40)
- DCHS1 (dachsous cadherin-related 1)

Decreased expression (45):
ATF5 BLCAP BMP4 CCNF CDC25A CDCA4 CEMIP2 COL5A1 COL5A2 CYP1A1 CYP1B1 DKK1 DNAJB1 DNMT3B GOLGA8B GPATCH8 GRWD1 HERPUD1 HEXIM1 HOXC6 KIF2C KLHL21 KRT14 KRT17 LIPT1
MAFB MAGED1 MAT2A PIK3R1 PLK2 POLG2 PRKCA PRPF4 RPP38 RRS1 SAMD4A SNX11 SOX4 SRC STIL SUV39H1 TLCD3A TRAK2 VGLL4 WIF1

Gene list: BRD-K15563106_-666_HEPG2_6.0_h_177.6_um
